Organism: Homo sapiens
Source: Enrichr library LINCS L1000 Chem Pert
Set type: genes differentially expressed after treatment with a drug or compound
Resource: https://clue.io/

Up-regulated or higher (121):
- ADAM10 (ADAM metallopeptidase domain 10)
- ADAMTS8 (ADAM metallopeptidase with thrombospondin type 1 motif 8)
- ADH5 (alcohol dehydrogenase 5 (class III), chi polypeptide)
- AGPAT5 (1-acylglycerol-3-phosphate O-acyltransferase 5)
- AKAP13 (A-kinase anchoring protein 13)
- ANKRD12 (ankyrin repeat domain 12)
- ANP32A (acidic nuclear phosphoprotein 32 family member A)
- ANXA2P1 (annexin A2 pseudogene 1)
- ANXA2P2 (annexin A2 pseudogene 2)
- AOX1 (aldehyde oxidase 1)
- AP3S2 (adaptor related protein complex 3 subunit sigma 2)
- APBB2 (amyloid beta precursor protein binding family B member 2)
- APEH (acylaminoacyl-peptide hydrolase)
- ARF6 (ARF GTPase 6)
- ARID5A (AT-rich interaction domain 5A)
- ASRGL1 (asparaginase and isoaspartyl peptidase 1)
- ATG13 (autophagy related 13)
- BABAM2 (BRISC and BRCA1 A complex member 2)
- BCR (BCR activator of RhoGEF and GTPase)
- BTF3P11 (basic transcription factor 3 pseudogene 11)
- C5 (complement C5)
- CASP1 (caspase 1)
- CBLL1 (Cbl proto-oncogene like 1)
- CCL25 (C-C motif chemokine ligand 25)
- CCR6 (C-C motif chemokine receptor 6)
- CD40 (CD40 molecule)
- CD55 (CD55 molecule (Cromer blood group))
- CDC42EP1 (CDC42 effector protein 1)
- CDHR1 (cadherin related family member 1)
- CENPN (centromere protein N)
- CHRNA9 (cholinergic receptor nicotinic alpha 9 subunit)
- CLDN7 (claudin 7)
- CNPPD1 (cyclin Pas1/PHO80 domain containing 1)
- COL4A6 (collagen type IV alpha 6 chain)
- COL8A2 (collagen type VIII alpha 2 chain)
- CPA4 (carboxypeptidase A4)
- CPED1 (cadherin like and PC-esterase domain containing 1)
- CPT1A (carnitine palmitoyltransferase 1A)
- CREB1 (cAMP responsive element binding protein 1)
- CROCC (ciliary rootlet coiled-coil, rootletin)
- CTF1 (cardiotrophin 1)
- CTRB2 (chymotrypsinogen B2)
- CYP2J2 (cytochrome P450 family 2 subfamily J member 2)
- CYP2W1 (cytochrome P450 family 2 subfamily W member 1)
- DCAF10 (DDB1 and CUL4 associated factor 10)
- DNAH9 (dynein axonemal heavy chain 9)
- DPF2 (double PHD fingers 2)
- DPYSL4 (dihydropyrimidinase like 4)
- DYNC2LI1 (dynein cytoplasmic 2 light intermediate chain 1)
- EIF4EBP1 (eukaryotic translation initiation factor 4E binding protein 1)
- ELL (elongation factor for RNA polymerase II)
- ERC2 (ELKS/RAB6-interacting/CAST family member 2)
- ERLIN1 (ER lipid raft associated 1)
- FOXRED2 (FAD dependent oxidoreductase domain containing 2)
- GAR1 (GAR1 ribonucleoprotein)
- GNG5 (G protein subunit gamma 5)
- GOLPH3L (golgi phosphoprotein 3 like)
- GOSR1 (golgi SNAP receptor complex member 1)
- GREM2 (gremlin 2, DAN family BMP antagonist)
- GRID2 (glutamate ionotropic receptor delta type subunit 2)
- GTPBP1 (GTP binding protein 1)
- GYS1 (glycogen synthase 1)
- HDGFL3 (HDGF like 3)
- HERC6 (HECT and RLD domain containing E3 ubiquitin protein ligase family member 6)
- IFT81 (intraflagellar transport 81)
- JUN (Jun proto-oncogene, AP-1 transcription factor subunit)
- MAIP1 (matrix AAA peptidase interacting protein 1)
- MAP2K2 (mitogen-activated protein kinase kinase 2)
- MEIS3P1 (Meis homeobox 3 pseudogene 1)
- MNAT1 (MNAT1 component of CDK activating kinase)
- MPC2 (mitochondrial pyruvate carrier 2)
- MTMR7 (myotubularin related protein 7)
- MVB12B (multivesicular body subunit 12B)
- NBR1 (NBR1 autophagy cargo receptor)
- NPM1 (nucleophosmin 1)
- NPM3 (nucleophosmin/nucleoplasmin 3)
- NRG1 (neuregulin 1)
- NUP88 (nucleoporin 88)
- PAPPA2 (pappalysin 2)
- PCDH7 (protocadherin 7)
- PLP1 (proteolipid protein 1)
- PLXDC1 (plexin domain containing 1)
- PMAIP1 (phorbol-12-myristate-13-acetate-induced protein 1)
- PODXL (podocalyxin like)
- PPARG (peroxisome proliferator activated receptor gamma)
- PPP1R14B (protein phosphatase 1 regulatory inhibitor subunit 14B)
- PRKAG2 (protein kinase AMP-activated non-catalytic subunit gamma 2)
- PRY (PTPN13 like Y-linked)
- PTK2B (protein tyrosine kinase 2 beta)
- RBM15B (RNA binding motif protein 15B)
- RFPL2 (ret finger protein like 2)
- RFX1 (regulatory factor X1)
- RHO (rhodopsin)
- RPL31 (ribosomal protein L31)
- RRP8 (ribosomal RNA processing 8)
- SIKE1 (suppressor of IKBKE 1)
- SLC27A3 (solute carrier family 27 member 3)
- SLC29A1 (solute carrier family 29 member 1 (Augustine blood group))
- SLC30A10 (solute carrier family 30 member 10)
- SLC38A6 (solute carrier family 38 member 6)
- SLC38A7 (solute carrier family 38 member 7)
- SLC3A2 (solute carrier family 3 member 2)
- SMC1A (structural maintenance of chromosomes 1A)
- SMNDC1 (survival motor neuron domain containing 1)
- SNCA (synuclein alpha)
- SOD2 (superoxide dismutase 2)
- SPINK2 (serine peptidase inhibitor Kazal type 2)
- SPPL2B (signal peptide peptidase like 2B)
- SQLE (squalene epoxidase)
- SRC (SRC proto-oncogene, non-receptor tyrosine kinase)
- SRPK3 (SRSF protein kinase 3)
- SSTR3 (somatostatin receptor 3)
- STK10 (serine/threonine kinase 10)
- STXBP2 (syntaxin binding protein 2)
- SYNGR3 (synaptogyrin 3)
- TFCP2 (transcription factor CP2)
- THAP11 (THAP domain containing 11)
- TNFRSF21 (TNF receptor superfamily member 21)
- TRIM13 (tripartite motif containing 13)
- UBE2C (ubiquitin conjugating enzyme E2 C)
- UBQLN2 (ubiquilin 2)

Down-regulated or lower (59):
ACOT7, ACOX1, ADAR, ALOX5AP, AMD1, APOE, APPBP2, ARL1, ARSD, ASB8, ASIC2, ATP5MJ, BCL6, BICD2, BLCAP, CACNA1A, CACNG1, CAD, CALCRL, CALU, CASP3, CASQ2, CD63, CDC42BPA, CHAT,
CHMP6, CNOT4, COL6A1, COX5B, DCUN1D4, DDOST, DDR1, EED, ELOC, FLAD1, FOLH1, GABRG2, GABRR2, GNAS, GORASP2, H2AC4, H2AC6, HFE, IKBKE, MACF1, MBTPS1, NALF2, NRIP1, PEX11A, PPIL2,
RAB31, SACK1E, TEDC2, TGFBR2, TRAM2, XPNPEP2, ZNF783, ZNHIT2, ZNHIT6

Gene list: CPC015 NPC 24H-triclosan-10.0
